Organism: Homo sapiens
Source: KnockTF
Method: differential expression after knockdown or knockout of a transcription factor or cofactor; direction is not given

Most changed genes, in the source's order (500):
GABRA5, DSP, XIST, CYTL1, SLC2A10, OVCH2, UNC5B, RTL1, KISS1, CNKSR2, CDH11, IFT27, CYB5R2, CHST15, CACNG8, AMOT, MEG3, CPN1, KIF21B, AQP1, MEG8, TNS1, CHMP4C, NDRG1, SCN5A,
MAGEH1, ADAMTS10, SH3GL3, CSAG1, TP53I11, MYH10, PDGFRA, HEYL, CST1, B4GALNT4, HTRA3, PCSK9, COL5A3, MAGEC1, VSX1, ODAM, TFAP2B, KCNK1, SLAMF7, SAMSN1, C14orf132, FIBIN, ELAVL2, ST6GAL2, MAGEC2,
KRTAP4-11, KYNU, IKZF3, SIGLEC6, CDH8, PLA2G2D, CYP4F3, MUC2, PAGE1, RAMP2, CDH4, RNF144A, PKNOX2, CPPED1, GJA3, USP51, ADAMTS14, SULF1, PRDM16, APBA2, KLHL34, LBX1, OR4F15, SLC1A3, GALC,
EYA1, DMKN, MAGEE1, NR0B1, KLRF2, CNTN6, NTNG1, NTM, CHST1, ZNF516, KIRREL3, CHDH, INHBB, RSAD2, PODN, ZDHHC15, LZTS1, UBD, ASB4, SLC17A6, GBX2, HSPB8, ZNF853, DPYSL4, BCHE,
VGLL2, VENTX, SYT9, MPP2, ID4, MAF, ASXL3, ITGB8, RESP18, SLC7A10, FOXE1, DRC11, SMO, ADORA1, SLC14A1, C2orf72, OASL, EDNRB, TSTD1, MAGEA3, MAP1LC3B2, SIGLEC12, IGFN1, NKX2-5, GGT5,
ZNF704, CACNG7, EFS, MYBPH, LONRF2, ACSM2A, HOXD10, TMEM86A, NPPB, CLEC2A, GFOD1, SPATA16, PROX1, NTSR2, ITGB3, ALDH5A1, SLC22A17, IGSF9B, NDP, LRP3, KCNQ3, NFATC1, WNT9A, FOXS1, HGF,
GCKR, LIPK, GABRB3, LUM, FRMPD2, GPRIN3, ALPL, MRAS, RTP2, ARHGEF35, FAM181B, KRT31, ZNF676, FGF21, PPFIBP2, THSD7A, KLRC2, CD93, KBTBD13, BCL2A1, FEM1A, BACH2, CH25H, MID2, LIPF,
ARHGAP20, DOK5, NACAD, CCR4, TP63, TLX2, MC5R, EEF1A2, TMEM59L, TRO, SOX21, SBK2, APBB1IP, ETNK2, SPP1, SOX4, SLITRK4, KRT16, ACE, NEBL, SPATA31J1, FRMD1, NGFR, RFPL4A, ALS2CL,
NXN, TYR, HS3ST1, CYP24A1, BGN, VSTM2L, CLEC2B, ZNF391, CDH5, TMEM196, KCTD12, IGSF3, LIPN, PDE4D, ANKRD22, FER1L6, AADACL3, APOA2, MYL1, GHRL, CCK, SLC38A3, NPY5R, NRSN1, GSTA2,
SSX3, FGF16, CTAG1B, IL22, OR4K1, RNASE4, SERPINA10, MIR1185-1, ANKRD34C, GP2, TTTY4B, MIR3197, SSX1, FAM9B, TUB, ETV4, GDF7, LGSN, KLRC1, UNC13C, RALYL, CMPK2, TRPM2, GDF15, AKR1C3,
PRUNE2, IGF2, KRT33B, GRID2, GRIK5, FBLN5, CDK18, NPPC, CELA3B, MAGEA6, ZNF93, UPK3A, DQX1, SLAIN1, PCDH1, CYP26B1, PLSCR5, ALDH2, DMBT1, COLEC12, KLHL14, THBD, CREG1, ADH1B, SLC5A12,
KRTAP4-7, PRKCG, AIF1L, WFDC10B, PIK3AP1, CLEC7A, QRFPR, PTPRE, GOLT1A, ACSM2B, AGT, FCRL6, CHST2, KRT79, ARHGEF25, TLR5, OSBPL5, ZNF641, SNORA70, SLC25A48, ZNF735, LRRC61, IL2RG, VGLL1, SACK1H,
CCL21, HTR3A, KRT33A, KRTDAP, ZNF417, SLC37A1, LAMA4, PLIN5, SLC7A2, SLFN12L, MAL2, COL14A1, PDILT, EPHA4, CPA2, VSTM1, SMOC1, ST8SIA2, TMEM108, QPRT, SPINT4, KNDC1, DLEU7, MATN1, MGC27382,
ST8SIA4, GSTA3, CD163, DUOX2, ARMC3, WFDC13, MYL10, ACSS3, MOGAT2, GDPD5, DNAH12, AVPR1A, FCGRT, ERC2, NES, SELENBP1, SLC44A5, GATA3, MEP1A, FAM9C, MATN3, SHROOM2, ABCG2, PDE7B, TRIM9,
DLG3, KCNG1, FLRT2, HAPLN3, ADCY2, NAA11, MIR4289, LCNL1, APOC3, CIB2, IER3IP1, SLC39A3, HSFY1P1, SFMBT2, TMCC3, ANGPT1, ESRRG, LRRC32, SALL2, FRK, WNT16, ANXA10, SOX5, ENPP4, IRAK3,
VWDE, DLX6-AS1, SIX3, ARL9, GALNT5, APOB, PAPPA2, MYO1D, FNDC4, LSP1, CSN3, CD40LG, USH1G, CCDC68, RPE65, CIB3, EMILIN1, TOX2, MX2, ALOX15, CAMK2A, AADACL2, FAM89A, DNAH3, SEC14L5,
SNTG1, CACNB2, SPOCK3, ATP2B3, REN, PALM3, PCDH9, KRTAP4-8, GABRE, IGSF10, MMP20, CCNA1, FADS6, KIF25, GYPC, FAM13C, DCT, CXXC4, RNF180, MYO18B, MUC21, FAM43B, UOX, SMCP, FCRL2,
XCL2, MYCN, NT5C1B, TRIM43, CRYGD, PDCD1, DNAJB8, TRH, AFM, HSPB3, SPINK13, ZNF204P, HLA-DQB2, CGA, ADCYAP1R1, MYL7, MESTIT1, AKAP4, SSX7, ESX1, CT47A1, GPR101, MIR3689A, CALCB, SAA3P,
OR4X1, KRTAP5-8, PIWIL4, KRT74, PA2G4, CLEC14A, MIR329-1, TMCO5A, GOLGA6B, PRSS30P, HSD17B2, TBX21, SIRPB1, CD40, SIGLEC11, SIGLEC8, RBMY1A3P, KCTD8, SHANK1, FHDC1, PLXNB1, BLK, IL33, COL24A1, ANXA3,
PSD4, RAB11FIP1, CDKN1C, ASB9, ZNF732, MGAT4C, PMEPA1, FZD9, DUSP9, SLC29A3, PCDH15, B3GNT3, OR2B6, FAM169A, ARL14, CD200, SLC4A3, SLC1A7, GRM1, TCF21, MGAT3, ATP1A3, GFRA1, PCDHB13, ZNF418

Perturbed factor: CIC (DataSet_03_438)
